Organism: Homo sapiens
Source: Enrichr library L1000 Kinase and GPCR Perturbations
Set type: genes differentially expressed after knockdown, knockout, mutation or overexpression of the named gene
Resource: https://clue.io/

Up-regulated or higher (300):
IL2RA, HTR2C, SORL1, PLD1, HHLA1, ZER1, SPMAP2, MIER2, MRAS, WNT2B, MMS19, RPL35A, RRN3P1, MAP3K13, MRPL41, DRD4, FOXL1, OPRD1, ERN1, ABCD1, RGS6, SKIC8, GDF5, CRYBG2, ANKRA2,
TRPM6, OMD, CSNK1E, H4C7, FJX1, OLFML2A, SCN2B, SLC6A9, ZNF586, CEND1, HCRT, RIMS2, KPLCE, BARX1, TBX1, ESRRB, LGALS13, MTOR, SP100, LOC100130331, CRTAC1, JAK3, ST3GAL2, CHRM4, KCNQ1DN,
BTN2A3P, CCL27, SHBG, TRBV10-2, TNS4, LIMK1, PVT1, OR10C1, BCAS3, B3GAT1, CDADC1, OSBP2, MAU2, AVPR2, CTLA4, NXN, HADHB, TNFAIP3, SLC9A3, OXCT2, PRX, TBCA, SLAMF8, PLAC8, GRIN2A,
ECE1, EXTL1, CATSPERG, TEX15, DTX3, PLA2G2E, TRIM23, CDX1, SRC, ATXN8OS, ADGRB1, EMX1, GNRH2, NPR1, ADORA1, KCNJ14, MUS81, AAK1, RALYL, CDKL5, BIRC3, SYT2, TBC1D2B, TCEAL4, PRDM9,
WNT4, DHDDS, ST8SIA3, ZBTB7B, ZFHX2, MELTF, ZBTB6, SNN, OR2F1, KRTAP5-9, CCT8, TLN2, TBC1D22B, HPS1, DENND2A, PRMT2, DYRK1A, PDGFB, ZIM2, TBC1D30, DOK2, CNTFR, EPS15L1, KCNC4, AKAP13,
VPS45, GPR27, HOXA6, ZNF835, TAOK2, PKNOX2, PDX1, DCAKD, BTNL3, NADK, PSG1, ZC3H14, TAC3, U2AF1, GPR75, RPS28, EMID1, NOC2L, ZNF84, EFL1, CLTCL1, ATF3, MOSPD2, ZNF408, ASMTL-AS1,
PTPN21, TLK2, PAK6, CST8, RPS17, SLC10A2, BICDL1, KCNB2, LOC440792, GTPBP1, RSPH14, DAB1, CACNA1B, CCDC82, DNASE1L2, APLP1, ZNF614, EPM2A, FAM234B, CREBL2, RXFP3, ASCL3, C8B, B4GALT1, NEUROD6,
MMP27, ZNF154, VIPR2, TRO, H3-4, TP53I11, POLH, PDE6A, KRT37, LYST, SYDE1, ZNF302, MAS1, CDH8, RALGAPA1, CRYGA, RCVRN, MED25, MATN1, PIGZ, GPT, VPS53, CACNG3, GNL3LP1, PIGN,
KDM4A, OR2H2, HS6ST1, PI4KA, DLGAP4, GJC2, TP53BP2, LY9, TMPRSS6, RFX1, PCDHGA1, GRIP1, COL4A6, SSPN, DIO2, PAK3, CYP2U1, PIK3CD, GFRA2, LTF, OR7E19P, MLN, PIK3C3, NEUROD2, OSBPL7,
AQR, ZNF550, GAB1, SLC28A2, MCAM, CACNA1F, FAM3A, FGFR2, URB1, GRIA4, FAM30A, KRT33B, FGF16, FLT3, BSPRY, SEMA6A, STX6, POFUT2, CRTAM, MSI1, ZKSCAN5, GRAP2, GGTLC2, PLA2G5, GHRHR,
HYDIN, EEF1G, NECTIN1, PLAAT2, GABRR1, PFN1, CACNA1I, GATA1, LPL, SPINK4, RAPGEF4, ZNF771, CALY, UBE3A, PPIP5K1, ADAM30, SLC12A3, HCLS1, BPY2, DEPDC5, PACRG, EFR3B, PDZD7, SEMA4F, ALOX12P2,
C1QTNF1, LAMTOR5, RPL7, ACIN1, IRX5, CACNA1G, ARR3, MEAF6, TRIP11, RSRP1, PPIL2, ZNF334, EFNA2, CPLANE2, PROP1, HCG9, MEF2A, IRAK3, TAF1C, MAPRE2, FGF23, PDE1B, NCKIPSD, ZNF225, GH2

Down-regulated or lower (300):
GABARAP, SCAND1, CD28, PRKAA1, KIF20B, UBAP1, SUMO2, TJP1, KBTBD4, CPLX2, CNOT9, B9D2, SKP2, ZFP64, FRG1, CEP250, TRMT44, NDUFAF3, JMJD6, ELOVL4, MRM1, RPLP0, GALK2, SCN1B, CYB5A,
DNA2, EDDM3B, ANKRD26, MGAT5, NRBF2, CSRP1, NECTIN3, NDUFA8, BTBD2, TOP2A, TRMT112, MECR, RPS2, MAP3K12, F2RL3, TYK2, MAP7D3, SAP30BP, PPP1R3A, MAD2L1, SP3, S100A6, ABCB9, PPP1R14B, PSMB6,
GPBP1L1, GANAB, GPRC5B, YARS2, OAZ1, PCOLCE, STK11, LSM4, KPNA2, TYW2, PRDX4, CPEB3, PSMC3IP, ORC5, ACOX3, CYP2C18, ATP1B4, SNX29, RPN1, RAD51AP1, VIM, ZNF484, FTL, BIRC5, SLC18A3,
IL1RAP, PNLIP, ACTL7B, G6PD, HMG20B, TRIM66, PSME1, COL18A1, NACA2, KIF24, PRM1, POLR3F, PHB2, LINC00588, PHOX2A, SNRNP35, RPSA, CENPN, VDAC3, CHTOP, CDC6, TMEM222, FOXM1, TROAP, RACK1,
FANCI, RAD54B, NCAPG, TXNL4B, PRRC1, PXMP4, CHAF1B, PCBD1, CELA2A, PYCR1, TBXAS1, ARMC8, NFKBIB, FAM149B1, ALDH1B1, ZDHHC3, IGFALS, HDAC7, ANGEL2, B4GALT3, FBXO24, TRAIP, PRRG4, C14orf93, MCMBP,
NME1, ADH6, SAA3P, RPL39, DEPDC1, TIMELESS, ADCY10, MYCNOS, AGFG1, MCM10, NCAPH2, LSM5, RRP15, LHPP, TRDN, CUTC, AKAP4, EFCAB11, LPA, REPIN1, ACAA2, BLVRA, HAUS3, ASPM, LYZL6,
LMAN2, IFNAR2, SENP3, ENOX2, TOGARAM1, NUP155, TPI1, CDC25B, C5AR2, METTL13, PARP11, SPINT3, CPA2, CDY1, ANXA4, FLG, YBX3, UCP3, SDHB, MAP2K2, SFT2D2, EIF4EBP1, YOD1, WDCP, PSAP,
PTMS, ATRNL1, GTSE1, HMGB1, CENPA, RPS18, CSTF1, MAPT, DEAF1, INPP5J, RPL32, RPS19, CYTH3, NDUFAF5, USP49, DIAPH2, RPL18, CLTB, PLK4, NUDC, HFE, UTP18, SLCO1B1, LDLR, NEBL,
FASTK, MIA2, PMS2P3, CYLC1, PURG, CCDC25, PPP4R1, TGFBI, DEGS1, YY1AP1, TARBP2, TOMM22, SYNPO2L, ZNF22, ZCCHC4, FAIM2, HSPB1, AKAP3, SAP30, PLAC1, ANXA1, LPAL2, SOX30, TINF2, PTPRS,
USP7, PRSS23, H2AZ1, COL6A2, NCAPG2, KIF2C, GNG12, SYNRG, RBMX2, FLJ21369, ENTPD2, PSME4, PRKAG1, RPL21, ARHGAP15, NIPSNAP1, SBSPON, KIF18B, GYS2, SCN11A, HAX1, LIMD1, BAD, OPRM1, HDAC3,
PIGO, IGH, RNF31, CDKN2D, CENPI, DTYMK, H4C13, SCAF11, GMPPA, ITGAE, GIT2, SCMH1, CHMP4A, PPIC, BUB1, REPS1, DEFB126, TWF2, TCP11L1, SNRPB, ZMYM5, PRRG2, MRPS31, PPAN, GDF15,
SMURF1, CASC3, FBXO21, MSL2, JPT2, CDC23, LINC00474, PARP12, MLST8, TBC1D10B, C1orf174, DDC, NUP85, TIMM17A, SUMO1, PRCP, ANXA7, GLUD2, WIPF2, NUDT13, TEFM, FIRRM, VPS26C, PARD3, CKAP2

Gene set: TGFBR2 knockdown 96h A549
